Gene set: levonorgestrel-3406
Species: Homo sapiens
Database: Enrichr library Old CMAP
Set type: genes differentially expressed after treatment with a drug or compound
Resource: http://www.broadinstitute.org/cmap/

Up-regulated or higher (100):
KCNF1 TFF2 ZNF771 HERC5 LINC00115 ELL TMEM164 ETS2 LRRC20 SPAG4 CAMK1 PHEX EGR3 LOC100288941 IPO9 BMP2K SNCA WDFY3 AOX1 PCBP3 SOS2 GAMT LUZP1 ZSCAN31 TOP3B
REM1 ZNF444 KDM4B FAM204A NPFFR1 FKBP8 PHLDA1 PVR PTPN21 ZDHHC14 DNAAF11 MSMB POPDC3 COX6A2 HLA-C STYK1 COL11A2 MNMIP1 DOK1 SLC8B1 MYBL1 AMPD3 BCL6 HSD17B14 LZTS3
LAMA3 PGBD5 APOD ONECUT2 PDE3B GRK2 HBEGF CUL7 PTGES SSBP1 BCL2 RPL10L INCENP ZNF428 OCA2 ANKRD26 FAM120C RTEL1 SLC7A2 CACNA2D2 RCAN1 MAFF GPATCH4 EDNRA LOC100286895
RIF1 SHC3 APOM EPS8L1 LAMB4 TPP1 DCN BMP5 CDKN2A SLC23A2 TECPR2 NR3C1 UROD IDS NFKBIB SOX9 PTPN22 APBB3 PMS2P3 SAMD9 EIF1 PACS1 PMAIP1 GAPDHS SMARCA2

Down-regulated or lower (100):
- GUSBP3 (GUSB pseudogene 3)
- PTDSS2 (phosphatidylserine synthase 2)
- MAFB (MAF bZIP transcription factor B)
- CCDC25 (coiled-coil domain containing 25)
- ETAA1 (ETAA1 activator of ATR kinase)
- VPS54 (VPS54 subunit of GARP complex)
- SLC2A6 (solute carrier family 2 member 6)
- GPRASP3 (G protein-coupled receptor associated sorting protein family member 3)
- FBXL15 (F-box and leucine rich repeat protein 15)
- ZNF141 (zinc finger protein 141)
- EPHA4 (EPH receptor A4)
- KIAA0894
- IMPACT (impact RWD domain protein)
- RIBC2 (RIB43A domain with coiled-coils 2)
- RNF2 (ring finger protein 2)
- RABEP1 (rabaptin, RAB GTPase binding effector protein 1)
- IGFBP6 (insulin like growth factor binding protein 6)
- LGALS3BP (galectin 3 binding protein)
- ALDH1A3 (aldehyde dehydrogenase 1 family member A3)
- CASZ1 (castor zinc finger 1)
- ZNF219 (zinc finger protein 219)
- SREBF2 (sterol regulatory element binding transcription factor 2)
- ERCC4 (ERCC excision repair 4, endonuclease catalytic subunit)
- FEM1C (fem-1 homolog C)
- ASH1L (ASH1 like histone lysine methyltransferase)
- GMEB1 (glucocorticoid modulatory element binding protein 1)
- POLA2 (DNA polymerase alpha 2, accessory subunit)
- GTF2I (general transcription factor IIi)
- EFNA3 (ephrin A3)
- MATCAP2 (microtubule associated tyrosine carboxypeptidase 2)
- MAP3K14 (mitogen-activated protein kinase kinase kinase 14)
- EPB41L5 (erythrocyte membrane protein band 4.1 like 5)
- PUS7L (pseudouridine synthase 7 like)
- LYRM9 (LYR motif containing 9)
- PLEKHM2 (pleckstrin homology and RUN domain containing M2)
- RPAP1 (RNA polymerase II associated protein 1)
- VPS39 (VPS39 subunit of HOPS complex)
- LMNB1 (lamin B1)
- ZNF611 (zinc finger protein 611)
- CCNL2 (cyclin L2)
- XRCC2 (X-ray repair cross complementing 2)
- CD302 (CD302 molecule)
- BAP1 (BRCA1 associated deubiquitinase 1)
- LIN7A (lin-7 cell polarity scaffold A)
- SNIP1 (Smad nuclear interacting protein 1)
- MUL1 (mitochondrial E3 ubiquitin protein ligase 1)
- MSL2 (MSL complex subunit 2)
- FOXRED2 (FAD dependent oxidoreductase domain containing 2)
- ALOX12P2 (arachidonate 12-lipoxygenase pseudogene 2)
- BATF (basic leucine zipper ATF-like transcription factor)
- TBL1XR1 (TBL1X/Y related 1)
- MATK (megakaryocyte-associated tyrosine kinase)
- H1-3 (H1.3 linker histone, cluster member)
- PTPN9 (protein tyrosine phosphatase non-receptor type 9)
- OTUD3 (OTU deubiquitinase 3)
- PILRB (paired immunoglobin like type 2 receptor beta)
- RPAP2 (RNA polymerase II associated protein 2)
- GLI3 (GLI family zinc finger 3)
- CPAP (centrosome assembly and centriole elongation protein)
- ABHD4 (abhydrolase domain containing 4, N-acyl phospholipase B)
- FBXL2 (F-box and leucine rich repeat protein 2)
- QSOX1 (quiescin sulfhydryl oxidase 1)
- HGSNAT (heparan-alpha-glucosaminide N-acetyltransferase)
- IRF6 (interferon regulatory factor 6)
- BAK1 (BCL2 antagonist/killer 1)
- VAV1 (vav guanine nucleotide exchange factor 1)
- BAGE (B melanoma antigen)
- PRRG2 (proline rich and Gla domain 2)
- CYP26A1 (cytochrome P450 family 26 subfamily A member 1)
- SLC12A9 (solute carrier family 12 member 9)
- TESK2 (testis associated actin remodelling kinase 2)
- ALAS1 (5'-aminolevulinate synthase 1)
- EFNA1 (ephrin A1)
- STT3A (STT3 oligosaccharyltransferase complex catalytic subunit A)
- SCPEP1 (serine carboxypeptidase 1)
- HYAL2 (hyaluronidase 2)
- KIF3A (kinesin family member 3A)
- AZI2 (5-azacytidine induced 2)
- PIP5K1C (phosphatidylinositol-4-phosphate 5-kinase type 1 gamma)
- TIMM50 (translocase of inner mitochondrial membrane 50)
- IKZF5 (IKAROS family zinc finger 5)
- HIRA (histone cell cycle regulator)
- MYO1F (myosin IF)
- CDH3 (cadherin 3)
- SAYSD1 (SAYSVFN motif domain containing 1)
- ARHGEF16 (Rho guanine nucleotide exchange factor 16)
- GINS4 (GINS complex subunit 4)
- PIGA (phosphatidylinositol glycan anchor biosynthesis class A)
- FGD6 (FYVE, RhoGEF and PH domain containing 6)
- SH2B3 (SH2B adaptor protein 3)
- ZNF675 (zinc finger protein 675)
- PCDHB3 (protocadherin beta 3)
- CENPB (centromere protein B)
- LAMB2 (laminin subunit beta 2)
- EGLN3 (egl-9 family hypoxia inducible factor 3)
- SEMA4D (semaphorin 4D)
- ABHD17B (abhydrolase domain containing 17B, depalmitoylase)
- ZNF652 (zinc finger protein 652)
- TEAD3 (TEA domain transcription factor 3)
- GSTM2 (glutathione S-transferase mu 2)
